# Loperamide (hydrochloride)_NCI-H661

Organism: Homo sapiens
Source: Harmonizome dataset Tahoe Therapeutics Tahoe 100M Perturbation Atlas
Set type: drug perturbation
Association: gene-drug perturbation associations by differential expression of gene following drug perturbation
Measurement: gene expression by RNA-seq

Loperamide (hydrochloride) perturbation in NCI-H661 cell line (Tahoe Therapeutics)

Increased expression (100):
ZNF292 CDH10 ERBB4 KMT2E RAPGEF2 ADGRV1 MEMO1 RPL23 NFAT5 HSP90AB1 CDH6 HSP90B1 PAXBP1 WSB1 CTNNA3 RPL11 RPS12 RPS8 SOX5 UACA BMPR2 PUM1 PNISR NPAS3 RPS16
ENO1 RPS3 CNOT4 LHFPL6 PIAS1 ANK2 NAMPT GNAS KMT2C SFRP4 HSP90AA1 BAIAP2L1 PTMA HSPA5 MAML2 SMURF1 AKAP12 YWHAB MT2A NDRG1 RPL7A TRA2A RPL35A RPL36A GARS1
BHLHE40 HNRNPR TCEA1 RPS25 PHIP DNAJC1 JMJD1C WDFY2 USP3 PTPN12 RPLP1 UBE2B NCOA2 RTN3 RPS6 SLC25A5 KIF13A ATP5F1E RPS27 KDM2A FTL CAVIN1 HSPD1 TTC3 EIF3H
GRB2 GPC3 NPEPPS ARHGAP21 ZMYM2 RPL26 SIPA1L3 EIF3A SNU13 NIPBL COPB1 SRP14 UBE2K APOE ID2 EPC1 TPM4 BEX3 BNIP3 SKIC3 H2AC6 ERO1A ALDH7A1 HS6ST2 MPG

Decreased expression (100):
- PEG10 (paternally expressed 10)
- ITGAV (integrin subunit alpha V)
- SPAG9 (sperm associated antigen 9)
- TMSB10 (thymosin beta 10)
- MKI67 (marker of proliferation Ki-67)
- TOP2A (DNA topoisomerase II alpha)
- ZC3HAV1 (zinc finger CCCH-type containing, antiviral 1)
- ADGRL2 (adhesion G protein-coupled receptor L2)
- ATP5F1B (ATP synthase F1 subunit beta)
- CTNNA2 (catenin alpha 2)
- FNDC3B (fibronectin type III domain containing 3B)
- SMYD3 (SET and MYND domain containing 3)
- FNDC3A (fibronectin type III domain containing 3A)
- POTEF (POTE ankyrin domain family member F)
- POLR2A (RNA polymerase II subunit A)
- TXNRD1 (thioredoxin reductase 1)
- GAPDH (glyceraldehyde-3-phosphate dehydrogenase)
- IMMP2L (inner mitochondrial membrane peptidase subunit 2)
- DST (dystonin)
- RPS6KC1 (ribosomal protein S6 kinase C1)
- ECT2 (epithelial cell transforming 2)
- CKAP2 (cytoskeleton associated protein 2)
- VIM (vimentin)
- METAP2 (methionyl aminopeptidase 2)
- RIGI (RNA sensor RIG-I)
- BRD2 (bromodomain containing 2)
- ENAH (ENAH actin regulator)
- ACTG1 (actin gamma 1)
- THBS1 (thrombospondin 1)
- COL3A1 (collagen type III alpha 1 chain)
- PRRC2C (proline rich coiled-coil 2C)
- B4GALT5 (beta-1,4-galactosyltransferase 5)
- MAP4 (microtubule associated protein 4)
- NRG1 (neuregulin 1)
- UBC (ubiquitin C)
- AHNAK (AHNAK nucleoprotein)
- CADM2 (cell adhesion molecule 2)
- WDR43 (WD repeat domain 43)
- PCBP2 (poly(rC) binding protein 2)
- TPX2 (TPX2 microtubule nucleation factor)
- G2E3 (G2/M-phase specific E3 ubiquitin protein ligase)
- OLA1 (Obg like ATPase 1)
- SMC4 (structural maintenance of chromosomes 4)
- ANKRD12 (ankyrin repeat domain 12)
- NFKBIA (NFKB inhibitor alpha)
- CENPF (centromere protein F)
- EIF4G2 (eukaryotic translation initiation factor 4 gamma 2)
- OSBPL8 (oxysterol binding protein like 8)
- MAP4K4 (mitogen-activated protein kinase kinase kinase kinase 4)
- COL5A2 (collagen type V alpha 2 chain)
- DNAH14 (dynein axonemal heavy chain 14)
- DYNC1H1 (dynein cytoplasmic 1 heavy chain 1)
- ADGRL3 (adhesion G protein-coupled receptor L3)
- KPNA2 (karyopherin subunit alpha 2)
- USP25 (ubiquitin specific peptidase 25)
- ELOVL5 (ELOVL fatty acid elongase 5)
- FGF13 (fibroblast growth factor 13)
- UTRN (utrophin)
- CCN2 (cellular communication network factor 2)
- TEX11 (testis expressed 11)
- SFPQ (splicing factor proline and glutamine rich)
- SGO2 (shugoshin 2)
- RSF1 (remodeling and spacing factor 1)
- HCN1 (hyperpolarization activated cyclic nucleotide gated potassium channel 1)
- NOP58 (NOP58 ribonucleoprotein)
- ANLN (anillin, actin binding protein)
- RTTN (rotatin)
- CSMD3 (CUB and Sushi multiple domains 3)
- RBMS3 (RNA binding motif single stranded interacting protein 3)
- COL1A2 (collagen type I alpha 2 chain)
- LOC112694756 (uncharaterized LOC112694756)
- PABPC1 (poly(A) binding protein cytoplasmic 1)
- WAC (WW domain containing adaptor with coiled-coil)
- FNIP1 (folliculin interacting protein 1)
- MEIS2 (Meis homeobox 2)
- SMCHD1 (structural maintenance of chromosomes flexible hinge domain containing 1)
- HDLBP (high density lipoprotein binding protein)
- LAMC1 (laminin subunit gamma 1)
- TMEM123 (transmembrane protein 123)
- IFRD1 (interferon related developmental regulator 1)
- FAT1 (FAT atypical cadherin 1)
- SP3 (Sp3 transcription factor)
- DLGAP5 (DLG associated protein 5)
- ANXA2 (annexin A2)
- EMP1 (epithelial membrane protein 1)
- BAZ2A (bromodomain adjacent to zinc finger domain 2A)
- EEF2 (eukaryotic translation elongation factor 2)
- HNRNPC (heterogeneous nuclear ribonucleoprotein C)
- ZC3H12B (zinc finger CCCH-type containing 12B)
- CTPS1 (CTP synthase 1)
- SERTAD2 (SERTA domain containing 2)
- OSBPL9 (oxysterol binding protein like 9)
- NDC80 (NDC80 kinetochore complex component)
- RB1CC1 (RB1 inducible coiled-coil 1)
- PSMD11 (proteasome 26S subunit, non-ATPase 11)
- SMARCC1 (SWI/SNF related BAF chromatin remodeling complex subunit C1)
- ASPM (assembly factor for spindle microtubules)
- PRPF40A (pre-mRNA processing factor 40A)
- TSC22D2 (TSC22 domain family member 2)
- TBC1D22B (TBC1 domain family member 22B)
